Gene set: LJP006 HT29 24H-AZD-7762-0.12
Species: Homo sapiens
Database: Enrichr library LINCS L1000 Chem Pert
Set type: genes differentially expressed after treatment with a drug or compound
Resource: https://clue.io/

Up-regulated or higher (32):
ALCAM ANPEP AURKA BCAM BNIP3 CCNB2 CENPE CITED2 CLGN DNAJC12 FOXO4 GMPR H1-0 H2BC12 H2BC12L H2BC5 HMGB3 HOXC6 IARS2 KIF20A MAN1A1 MOK NEK2 NRN1 PDE4B
POU4F1 PRCP SC5D TACC1 TGFBI TMEM47 ZBTB18

Down-regulated or lower (36):
ADH1B ANK3 ARL4C BHLHE41 CCNE2 CD24 CD52 CD58 CLC CPA3 CXADR DCLRE1C FBLN1 GALNT3 GPX3 GSTP1 HSPA6 ID1 IL17RB KCNJ2 KLF4 LPCAT1 MAP3K5 MCM5 MCM7
MEIS1 NYNRIN ODC1 PLTP RAPGEF5 RBP4 RGS2 SPINK2 STAT1 STK10 XIST
